# Ska3 Laryngeal Squamous Carcinoma GSE128133 1

Organism: Homo sapiens
Source: Enrichr library RNAseq Automatic GEO Signatures Human
Set type: genes differentially expressed between conditions of a GEO RNA-seq study

Up-regulated or higher (250):
ABCC2 ABHD10 AC010970.2 ACLY ACSL1 ADIPOR1 AGT AKAP1 AKR1C1 AKR1C2 AKR1C3 ALDH2 ALPI AMOTL1 ANKRD13C ANOS1 AQP3 ARF3 ARHGAP42 ARHGEF9 ASS1 ATG13 ATP1B3 AXIN2 BACE2
BCL2L15 BEX3 BMP2 BMPR2 BRI3BP BZW1 C3 C4A CA12 CASP7 CBX5 CD164 CD55 CD83 CDC42SE2 CDC50A CHST2 CIAO2B CISD1 CKMT1B CLDN7 CLMP CLSTN1 CMPK1 CNOT1
COBLL1 COL15A1 COX5B CPM CPNE1 CPS1 CRABP2 CREB3L2 CREBZF CSRP2 CTSD CUL4A CYB5B DAPK1 DBI DCN DCP2 DDHD2 DDN DNAJC10 DSC2 DSEL EFCAB14 EFHD1 EIF4EBP2
ELF3 ELK4 EOGT ERG28 FABP3 FAM162A FAM168B FBXO2 FBXO30 FBXO45 FCF1 FHL1 FLVCR1 FOLR1 FOXN3 FOXQ1 GCLC GFPT1 GLCCI1 GLIS3 GM2A GNG12 GSN H1-2 HAX1
HBE1 HMOX1 HNRNPA1 HPD HSPD1 IDH1 IER5L IFI6 IFNGR1 IL32 INSIG1 ITPR1 ITPRID2 KCNH5 KCNK1 KCTD12 KDELR3 KDM7A KLF9 KRT17 LANCL1 LITAF LTAP1 MACROH2A1 MAL2
MAMLD1 MAN1A1 MAOB MCAM METAP1 METTL17 MGST3 MIEF1 MLKL MRPS35 MSMO1 MVP NAP1L5 NDUFB2 NEBL NEK7 NFKBIA NFKBIZ NPNT NPY4R NUCKS1 NUDT5 NUP50 OSMR OXA1L
P2RY6 P4HA1 P4HA3 PARP14 PAWR PDE3A PDHB PDK4 PEDS1 PERP PFKFB2 PGM2L1 PHTF2 PIK3CB PLA2G4A PLBD2 PPARA PPARGC1A PPIA PRKD3 PRPF38A PSMG3 PTER PTGS1 PTGS2
PTP4A1 QSER1 RAB2A RAB42 RAB5B RAF1 RAP2B RBM18 REEP3 RHOBTB1 RHOU RNMT RORC RP11-449H3.3 RP11-566K11.2 RPS27 RPS27L RPS6KA3 S100A4 S100P SAR1A SCARA5 SCIN SDC1 SEC24D
SEC61G SELENBP1 SELENOP SFT2D2 SFXN1 SGPP1 SH3GL2 SIGMAR1 SKA3 SLC2A13 SLC30A7 SLC44A1 SLC51B SNAI2 SNED1 SNRPN SOAT1 SOD1 SPINK6 SPTSSA SQLE SRD5A1 SSBP3 STARD4 STK24
STS STT3B TENT5A TES TIFA TMEM18 TMEM245 TMEM47 TOB1 TOMM7 TRABD2B TRAF3IP2 TRIM27 TSPAN18 TXNDC5 UAP1 UBAP2 USF2 USH1C USP6NL VANGL1 ZDHHC9 ZNF282 ZNF331 ZNF503

Down-regulated or lower (250):
DUS1L, CDC20, MAN2A2, KIF23, MCM6, BLTP2, BIN1, MYBL2, KIF2C, ACTB, CCNB1, MAP3K14, MTMR12, ARHGAP35, DMD, INF2, DBNDD1, NECAP2, FURIN, AIDA, EMP1, CCND1, CNN2, TGFBR2, CDC25B,
TYRO3, CSF2RA, CDK6, CCDC50, SOWAHC, ESAM, CNTRL, MYBL1, RAPGEF1, TNS3, ABCA13, NEO1, FARP1, ATAD1, MAF1, CALM3, ITPR2, DVL1, RAP1GAP, NECTIN2, NEDD9, NTN4, ITGB4, KRT80, DICER1,
ARL2BP, PDLIM2, LTBP1, HSP90AB1, SMS, NT5E, PKN1, PAPSS2, PEA15, TRIO, PPM1H, GRB10, TNFRSF12A, CCND3, PKP2, CADM1, TCF3, FAM3C, CDH2, WDR1, TNFAIP8, HSPA8, OAS3, RANGAP1, CLU,
TOR4A, KPNA4, HPS5, SORT1, HMMR, ANKRD52, CTSB, HHAT, AHNAK, SYNE1, UBASH3B, GAS1, UACA, RUMY2, NPAS2, NEURL1B, RRM2, AURKA, TADA3, CCN1, CDV3, SAPCD2, ZYX, TEAD1, NCEH1,
NPR3, HOMER3, SLC7A11, PNPLA6, SCRIB, ACTN1, INPP5E, PRC1, KCTD20, ADISSP, CTPS1, TTL, SHISAL1, PMEPA1, HABP4, SPRYD3, EPAS1, TPD52L2, UTRN, CAPRIN1, RALY, FGF2, OSBP2, NPEPL1, UBE2S,
NAA15, MICAL2, GOLM1, MTSS2, FN1, HSPA1A, DNAJB1, BASP1, PLK1, EHD1, CAV2, HSP90AA1, DUSP4, ANTXR1, KIF14, PANX1, MYH9, AFAP1, PGAP6, GANAB, ANKRD13B, IRAK1, BACH1, RNF26, MTOR,
ESPL1, SDC2, PKMYT1, AGO2, GIT1, TPX2, RAB11FIP3, FOSL1, PLCB3, AMOTL2, MLEC, CAPN2, CDC42BPB, PLEKHB2, HSPA1B, BIRC5, FGFR1, LONRF1, PKP4, ANPEP, TARDBP, BTF3L4, MYOF, CDH13, GATA2,
STK40, CAMSAP1, SLC26A2, MACF1, SIM2, PIEZO2, GREB1L, NXN, KIFC3, FLNA, IL18, TRIP13, BMP2K, TOGARAM2, EZR, EFEMP1, ZSWIM4, CSRP1, ABL2, CAV1, RP11-1035H13.3, BTBD8, SCARA3, TNFRSF21, RP11-73M18.2,
PPP1R13L, NUP98, CHST3, MAP4K4, ITGB5, SPDL1, GTSE1, LIFR, ACTN4, TNXB, ARHGEF18, MUC3A, SEMA5A, IVNS1ABP, GPRC5A, MZT1, EPHA2, TCAF1, CAD, ITPK1, SPRED2, MYEOV, WEE1, PAIP1, RUMY1,
AXL, CLPTM1L, PAQR5, OLFML2B, UPP1, EPB41L5, ETV4, MYO10, ETV1, CYTH3, MYO5A, RALB, ABCG1, RBM15B, BLTP3A, KNSTRN, BICC1, OLR1, ATP9A, MT2A, ZNF704, CT45A10, EGFR, HDAC6, ACTG1

Study: GSE128133
